Genes Up-Regulated In Cortex Of HdhQ175 Mice GSE89505
Homo sapiens, Enrichr library HDSigDB Human 2021

Study: GSE89505
Set type: gene signatures collected for Huntington's disease research
Resource: https://www.hdinhd.org/

Genes (495):
ANLN, TDRD6, USP18, KIFC1, CHST3, KBTBD7, BHLHE23, DMRT3, IFI44, ITK, DNAH8, P4HA3, ZBBX, CYB5R2, BTC, RBM11, RGS9BP, EIF2AK2, ULBP2, LHX4, LMX1B, HOXA7, KHDC1L, PRR11, H2BC4,
FLNC, ATAD2B, EDA2R, TEDDM2P, CDH18, MNDA, ABCA7, CKS2, RS1, DPYSL5, CD180, POLR2A, SYCP2L, VWDE, ALDH1B1, MLKL, CLDN14, FKBP11, SLC6A15, H2BC6, FAHD2A, STIL, PCDHB2, IRX5, HOXB2,
SLC2A9, ULBP1, APBB1IP, MGARP, SERPINB10, KBTBD13, H2AC19, HCAR2, OTOGL, TNFRSF13C, GPR84, CLEC7A, FBL, HOXA2, COL9A2, CRYBB3, SMTNL2, CKS1B, NKX2-2, SYT15B, GLIPR1, STYK1, SLITRK6, SLFN13, PTGR1,
PINLYP, CASR, MMP12, CREB3L3, LIN28B, CATSPERE, IL17RB, CIMAP1D, DMRT2, LYZ, HAVCR1, RPRM, TAL1, BMP4, COL3A1, HEBP2, OLFM5P, IFITM1, RAG1, CHDH, H2BC7, LAD1, DPPA2, SLC34A3, SHBG,
HOXB5, MAGEL2, PKD1L1, SIX6, LRMDA, RAD51AP1, CST7, IFI27L2, COL5A2, PLPP2, NNMT, SLFN11, KLHL14, CXCL6, SLAMF9, ABCA8, AVPR1A, CHTF18, CHRNB4, SLC68A2P, TMEM171, CD33, PRRG1, MX2, SOX3,
SAMD9L, SACK1B, BRIP1, ATP10B, IRX2, POU4F2, DEFB136, CFAP299, RGS13, EN2, L3MBTL4, COL9A3, COL9A1, SCD, SERPINC1, LHX1, NCKAP5, GPR15, SMIM24, IFITM3, TESPA1, IFI27L1, CCL2, IL7R, ISL2,
PLXNB3, GJB4, COX6B2, PLA2G4A, CDHR3, AFMID, SYT15, IL25, LGALS3, VAX2, CDC45, FCRL6, H1-3, HOXC13, MX1, MC2R, ASL, CNMD, GJC2, ESCO2, PDCD1, ULBP3, HOXD1, CDH15, H2BC5,
HOXA1, RNF43, RAB44, SACK1H, SCML4, ESRP1, H2BC21, BRS3, IFNLR1, CCR1, EN1, IRX3, NKAPL, NKPD1, CCL3, CIMIP2B, PLSCR1, RLN1, CDCA2, SKAP2, SCN9A, ARL10, HOXD9, PCDH11X, PIEZO2,
HOXC10, TWIST1, E2F2, RLN2, TPX2, CAPN12, ACOT1, IL12RB1, DCAF12L2, GSX2, CBX4, PABPC4L, OAS1, MMP2, ST14, FOXA1, CDC50B, TTF2, HBQ1, DRC1, PAX2, GBP7, OASL, FABP7, H2BC13,
LGALS2, RAD21L1, CIDEA, DCT, HOXC5, PKD1L3, ERCC6L, GSX1, CD22, CKAP2, HNF1B, IFIT1, DPYSL3, CCL8, TLX2, PARPBP, HLA-DOB, LY9, IGBP1, BIRC5, CAND2, AGPAT2, OR5AU1, SPATA17, DSP,
WNT3, FOXM1, STK33, ABHD1, HLX, SFRP1, TJP3, RFX6, BRCA1, COL2A1, RSAD2, PLIN5, PRSS16, ECT2, MDFI, BFSP2, DYNLT5, PLCZ1, LGALS3BP, RTP4, SLC6A5, IRF7, SCN7A, CYP2D6, GBP4,
SLC39A4, MET, DDX60, FGFR4, H2AC18, MAGEB4, KIAA0825, MAGEB6B, SLC12A1, BARX1, CLDN8, SLC13A1, CTXN2, XPNPEP2, IGF2BP3, SPN, GTSE1, TIGD4, PRR22, CDKN2A, VGLL2, HOTAIRM1, SIGLEC14, MYBL1, SLC5A11,
FAHD2B, SLC27A6, RASSF6, DSC1, IFITM2, ADAMTS7, FGF10, SGO2, SIGLEC6, VIM, GNG11, ENPP3, SIGLEC5, OLR1, OASL2P, DUOXA1, TBX5, ERN2, CHIT1, ACP7, UGT2A1, ONECUT2, DNMT3L, HOXB8, PLD6,
CNPY1, MAB21L2, FIBIN, A2M, PRDM12, DMRTA1, GGT6, SLC45A3, PPL, CD82, KIF11, DACH2, SERPINA3, ZFP92, JHY, DRAXIN, ACOT2, ILDR1, KLHL1, SP5, RASAL3, TNFSF13B, SLC26A9, ENKUR, KCNE5,
ZNF503, ASPDH, HPGD, IGSF10, GGN, LBX1, IGBP1C, SYNC, PCDH11Y, SMOC1, MS4A1, HOXD8, CXCL5, ZCWPW2, HOXA3, CD19, CFAP184, CCDC87, HOXC4, CCDC102A, ANGPT1, HOXA5, PTX3, CCL18, ACY3,
IFIT1B, S100A9, PAX1, TNC, ENPP6, SHOX2, EMID1, PTPN20, MAGEB1, ITGAX, ICAM4, IL27RA, MAGEB6, SLC1A7, SSTR1, MATN1, GPRIN2, WT1, PHF11, IFI27, SLAMF8, H2BC8, CD8A, DKK1, INSYN2B,
VWA5A, SCTR, TNFSF8, CDCA3, PLSCR5, MARCKS, POU4F1, COL5A3, MSTN, DSC2, H2BC10, RBX1, PYHIN1, USP41P, CYP2J2, HCAR3, AP5B1, NKX6-1, PRDM8, PAFAH1B3, ADGRG2, SNCAIP, ONECUT1, TDRD5, NCAPG,
CBX8, ATP8B5P, BAIAP3, SEMA3D, FKBP14, SPATA1, BEST3, NKX2-8, ESR2, TRPM8, GNG4, NKX2-3, HOXB3, AURKC, CXCL11, HOXB9, ESD, NFE2L3, CGREF1, ATP4A, SKOR1, SPAG6, SOSTDC1, DPYD, MROH3P,
SFMBT2, PGC, CCDC158, DLEU7, KHDC1, CCL3L3, RASEF, NFYA, MASTL, MYMK, HOXB6, HOXD3, DCAF12L1, IL17B, PITX2, OAS2, GUCY2F, HOXC6, CNTN6, CTF1, TMPRSS5, BFSP1, LHX5, HOXA4, ASAP3,
CYP2D7, TNIP3, GLRA3, GPR65, TMC3, CPXM2, EXOC3L2, NUP93, CD2, MAP7D3, TMEM26, CCL3L1, ERICH2, KIF19, HOXC9, MAGEB2, DLX4, POU4F3, MYL6B, HOXC8
